# BRD-K90382497_GW-843682X_HT29_24_h_1.11_um

Organism: Homo sapiens
Source: Harmonizome dataset LINCS L1000 CMAP Signatures of Differentially Expressed Genes for Small Molecules
Set type: small molecule perturbation
Association: gene-small molecule associations by differential expression of gene following small molecule perturbation
Measurement: gene expression by L1000 assay

Increased expression (47):
- 1060P11.3
- ABCC4 (ATP binding cassette subfamily C member 4 (PEL blood group))
- ANPEP (alanyl aminopeptidase, membrane)
- AURKA (aurora kinase A)
- BHLHE40 (basic helix-loop-helix family member e40)
- CACNA2D2 (calcium voltage-gated channel auxiliary subunit alpha2delta 2)
- CAV1 (caveolin 1)
- CAV2 (caveolin 2)
- CDC20 (cell division cycle 20)
- CRIM1 (cysteine rich transmembrane BMP regulator 1)
- CTSC (cathepsin C)
- DDX42 (DEAD-box helicase 42)
- DHRS2 (dehydrogenase/reductase 2)
- DLC1 (DLC1 Rho GTPase activating protein)
- FGFR3 (fibroblast growth factor receptor 3)
- FOSL1 (FOS like 1, AP-1 transcription factor subunit)
- GAL (galanin and GMAP prepropeptide)
- IGHM (immunoglobulin heavy constant mu)
- IGKC (immunoglobulin kappa constant)
- IGKV1-5 (immunoglobulin kappa variable 1-5)
- IGKV4-1 (immunoglobulin kappa variable 4-1)
- ITGA6 (integrin subunit alpha 6)
- JCHAIN (joining chain of multimeric IgA and IgM)
- MS4A1 (membrane spanning 4-domains A1)
- NELL2 (neural EGFL like 2)
- NNMT (nicotinamide N-methyltransferase)
- NPC1 (NPC intracellular cholesterol transporter 1)
- NPTX2 (neuronal pentraxin 2)
- P3H2 (prolyl 3-hydroxylase 2)
- PECAM1 (platelet and endothelial cell adhesion molecule 1)
- PFKP (phosphofructokinase, platelet)
- PODXL (podocalyxin like)
- POSTN (periostin)
- POU2AF1 (POU class 2 homeobox associating factor 1)
- PRMT1 (protein arginine methyltransferase 1)
- RGS1 (regulator of G protein signaling 1)
- SELL (selectin L)
- STEAP3 (STEAP3 metalloreductase)
- TARP (TCR gamma alternate reading frame protein)
- TBX2 (T-box transcription factor 2)
- TCL1A (TCL1 family AKT coactivator A)
- TNFRSF17 (TNF receptor superfamily member 17)
- TPSAB1 (tryptase alpha/beta 1)
- TPSB2 (tryptase beta 2)
- TUBB2A (tubulin beta 2A class IIa)
- VWF (von Willebrand factor)
- ZNF91 (zinc finger protein 91)

Decreased expression (46):
- ADGRE5 (adhesion G protein-coupled receptor E5)
- ALDH9A1 (aldehyde dehydrogenase 9 family member A1)
- ANO1 (anoctamin 1)
- ATP1B1 (ATPase Na+/K+ transporting subunit beta 1)
- CALD1 (caldesmon 1)
- CCNE2 (cyclin E2)
- CD44 (CD44 molecule (IN blood group))
- CDK1 (cyclin dependent kinase 1)
- CFLAR (CASP8 and FADD like apoptosis regulator)
- CTBP2 (C-terminal binding protein 2)
- CTSB (cathepsin B)
- DNAJB1 (DnaJ heat shock protein family (Hsp40) member B1)
- DNAJB9 (DnaJ heat shock protein family (Hsp40) member B9)
- DTL (denticleless E3 ubiquitin protein ligase adapter)
- DUSP6 (dual specificity phosphatase 6)
- EMP1 (epithelial membrane protein 1)
- EXOSC4 (exosome component 4)
- F5 (coagulation factor V)
- FCGRT (Fc gamma receptor and transporter)
- FIS1 (fission, mitochondrial 1)
- GAS7 (growth arrest specific 7)
- GPRC5A (G protein-coupled receptor class C group 5 member A)
- HOXA10 (homeobox A10)
- HOXA5 (homeobox A5)
- HSPA1A (heat shock protein family A (Hsp70) member 1A)
- KRT19 (keratin 19)
- LOC100272216
- LTBP3 (latent transforming growth factor beta binding protein 3)
- MANSC1 (MANSC domain containing 1)
- MTHFD2 (methylenetetrahydrofolate dehydrogenase (NADP+ dependent) 2, methenyltetrahydrofolate cyclohydrolase)
- NET1 (neuroepithelial cell transforming 1)
- NRIP1 (nuclear receptor interacting protein 1)
- PALLD (palladin, cytoskeletal associated protein)
- PPP1CB (protein phosphatase 1 catalytic subunit beta)
- RGS2 (regulator of G protein signaling 2)
- RNASE4 (ribonuclease A family member 4)
- RNMT (RNA guanine-7 methyltransferase)
- SLC5A6 (solute carrier family 5 member 6)
- TBX3 (T-box transcription factor 3)
- TMEM45A (transmembrane protein 45A)
- TOMM70 (translocase of outer mitochondrial membrane 70)
- TOP2A (DNA topoisomerase II alpha)
- UBE2A (ubiquitin conjugating enzyme E2 A)
- UBE2C (ubiquitin conjugating enzyme E2 C)
- WEE1 (WEE1 G2 checkpoint kinase)
- ZFP36L2 (ZFP36 like 2 zinc finger CCCH-type)
